Organism: Homo sapiens
Source: Enrichr library LINCS L1000 Chem Pert
Set type: genes differentially expressed after treatment with a drug or compound
Resource: https://clue.io/

Up-regulated or higher (8):
CHD3, DSP, ELK4, EPB41L1, ZSCAN12, ZSCAN16, ZYX, ZZEF1

Down-regulated or lower (8):
CDC45 RRP1B JUN PPFIBP2 HNRNPA3 FKBP15 HTR5A IL22RA1

Gene set: CPC020 VCAP 24H-oxybutynin-10.0
